Organism: Homo sapiens
Source: Enrichr library Proteomics Drug Atlas 2023
Set type: proteins whose abundance changes after treatment with a compound
Resource: https://www.nature.com/articles/s41587-022-01539-0

Up-regulated or higher (140):
- AADAT (aminoadipate aminotransferase)
- ABHD11 (abhydrolase domain containing 11)
- ACTBL2 (actin beta like 2)
- ADI1 (acireductone dioxygenase 1)
- AGPAT2 (1-acylglycerol-3-phosphate O-acyltransferase 2)
- ALPK3 (alpha kinase 3)
- ANP32B (acidic nuclear phosphoprotein 32 family member B)
- ATG12 (autophagy related 12)
- ATP5PF (ATP synthase peripheral stalk subunit F6)
- ATP6V0D1 (ATPase H+ transporting V0 subunit d1)
- ATXN7L3B (ataxin 7 like 3B)
- AURKAIP1 (aurora kinase A interacting protein 1)
- AVEN (apoptosis and caspase activation inhibitor)
- BHMT (betaine--homocysteine S-methyltransferase)
- BMP8A (bone morphogenetic protein 8a)
- BRK1 (BRICK1 subunit of SCAR/WAVE actin nucleating complex)
- CAPZB (capping actin protein of muscle Z-line subunit beta)
- CCDC150 (coiled-coil domain containing 150)
- CCT2 (chaperonin containing TCP1 subunit 2)
- CES2 (carboxylesterase 2)
- CHRAC1 (chromatin accessibility complex subunit 1)
- CLIC1 (CLIC family member 1)
- CLTA (clathrin light chain A)
- CLUH (CLUH binding protein of NUMT mRNA)
- COQ9 (coenzyme Q9)
- CRELD1 (CRELD disulfide isomerase 1)
- CYB5A (cytochrome b5 type A)
- DBI (diazepam binding inhibitor, acyl-CoA binding protein)
- DEDD2 (death effector domain containing 2)
- DENND5A (DENN domain containing 5A)
- DUSP5 (dual specificity phosphatase 5)
- EGR1 (early growth response 1)
- EIF1AY (eukaryotic translation initiation factor 1A Y-linked)
- EIF4EBP1 (eukaryotic translation initiation factor 4E binding protein 1)
- EIF5A (eukaryotic translation initiation factor 5A)
- ENO1 (enolase 1)
- ERCC1 (ERCC excision repair 1, endonuclease non-catalytic subunit)
- FRMPD3 (FERM and PDZ domain containing 3)
- GPRC5C (G protein-coupled receptor class C group 5 member C)
- GRAMD2B (GRAM domain containing 2B)
- H1-3 (H1.3 linker histone, cluster member)
- HGH1 (HGH1 cochaperone)
- HMGB1 (high mobility group box 1)
- HMGN4 (high mobility group nucleosomal binding domain 4)
- HNRNPA1 (heterogeneous nuclear ribonucleoprotein A1)
- HNRNPD (heterogeneous nuclear ribonucleoprotein D)
- HNRNPK (heterogeneous nuclear ribonucleoprotein K)
- HOXB7 (homeobox B7)
- HSH2D (hematopoietic SH2 domain containing)
- HSPA1A (heat shock protein family A (Hsp70) member 1A)
- HSPA5 (heat shock protein family A (Hsp70) member 5)
- HYPK (huntingtin interacting protein K)
- ICAM5 (intercellular adhesion molecule 5)
- IGFBP3 (insulin like growth factor binding protein 3)
- IGFBP6 (insulin like growth factor binding protein 6)
- ISG20 (interferon stimulated exonuclease gene 20)
- ITGB2 (integrin subunit beta 2)
- JPT1 (Jupiter microtubule associated homolog 1)
- LDHB (lactate dehydrogenase B)
- LIN7A (lin-7 cell polarity scaffold A)
- LMOD1 (leiomodin 1)
- MAFF (MAF bZIP transcription factor F)
- MID2 (midline 2)
- MRPL12 (mitochondrial ribosomal protein L12)
- MSX1 (msh homeobox 1)
- MT2A (metallothionein 2A)
- MYH13 (myosin heavy chain 13)
- NACA (nascent polypeptide associated complex subunit alpha)
- NEK4 (NIMA related kinase 4)
- NHP2 (NHP2 ribonucleoprotein)
- NKIRAS2 (NFKB inhibitor interacting Ras like 2)
- NOTCH3 (notch receptor 3)
- ONECUT2 (one cut homeobox 2)
- PAIP2 (poly(A) binding protein interacting protein 2)
- PCBD2 (pterin-4 alpha-carbinolamine dehydratase 2)
- PCLO (piccolo presynaptic cytomatrix protein)
- PER2 (period circadian regulator 2)
- PHC1 (polyhomeotic homolog 1)
- PKHD1L1 (PKHD1 like 1)
- PLA2G12A (phospholipase A2 group XIIA)
- PPIA (peptidylprolyl isomerase A)
- PPIB (peptidylprolyl isomerase B)
- PPIE (peptidylprolyl isomerase E)
- PPP1R2B (PPP1R2 family member B)
- PTGES3 (prostaglandin E synthase 3)
- PTMA (prothymosin alpha)
- PTPRB (protein tyrosine phosphatase receptor type B)
- RAD23B (RAD23 nucleotide excision repair protein B)
- RAN (RAN, member RAS oncogene family)
- RHOA (ras homolog family member A)
- RILPL2 (Rab interacting lysosomal protein like 2)
- RNF111 (ring finger protein 111)
- RNF5 (ring finger protein 5)
- RPL26 (ribosomal protein L26)
- RPL26L1 (ribosomal protein L26 like 1)
- RPL27A (ribosomal protein L27a)
- RPL38 (ribosomal protein L38)
- RPL7 (ribosomal protein L7)
- RPLP2 (ribosomal protein lateral stalk subunit P2)
- RPS14 (ribosomal protein S14)
- RPS15 (ribosomal protein S15)
- RPS28 (ribosomal protein S28)
- RPS3 (ribosomal protein S3)
- RWDD1 (RWD domain containing 1)
- RYBP (RING1 and YY1 binding protein)
- S100A14 (S100 calcium binding protein A14)
- SAXO6 (stabilizer of axonemal microtubules 6)
- SGK3 (serum/glucocorticoid regulated kinase family member 3)
- SIVA1 (SIVA1 apoptosis inducing factor)
- SLC27A3 (solute carrier family 27 member 3)
- SLC6A6 (solute carrier family 6 member 6)
- SNX3 (sorting nexin 3)
- SORT1 (sortilin 1)
- SP1 (Sp1 transcription factor)
- SP100 (SP100 nuclear body protein)
- SUB1 (SUB1 regulator of transcription)
- SUGCT (succinyl-CoA:glutarate-CoA transferase)
- SUMO2 (small ubiquitin like modifier 2)
- TATDN2 (TatD DNase domain containing 2)
- TEAD3 (TEA domain transcription factor 3)
- TEX9 (testis expressed 9)
- TMEM165 (transmembrane protein 165)
- TMSB10 (thymosin beta 10)
- TOR1AIP2 (torsin 1A interacting protein 2)
- TPM3 (tropomyosin 3)
- TPM4 (tropomyosin 4)
- TRIM23 (tripartite motif containing 23)
- TSC22D1 (TSC22 domain family member 1)
- TTC19 (tetratricopeptide repeat domain 19)
- TUBB3 (tubulin beta 3 class III)
- UBL5 (ubiquitin like 5)
- UCK1 (uridine-cytidine kinase 1)
- USP48 (ubiquitin specific peptidase 48)
- USPL1 (ubiquitin specific peptidase like 1)
- VAV1 (vav guanine nucleotide exchange factor 1)
- XTBD1 (XRN2 binding domain containing 1)
- ZKSCAN1 (zinc finger with KRAB and SCAN domains 1)
- ZNF428 (zinc finger protein 428)
- ZNF485 (zinc finger protein 485)
- ZSCAN31 (zinc finger and SCAN domain containing 31)

Down-regulated or lower (144):
- ABCA7 (ATP binding cassette subfamily A member 7)
- ACTN3 (actinin alpha 3)
- ADCY9 (adenylate cyclase 9)
- ADM (adrenomedullin)
- AGTPBP1 (ATP/GTP binding carboxypeptidase 1)
- ALDH3B1 (aldehyde dehydrogenase 3 family member B1)
- ALKBH6 (alkB homolog 6, nucleotide demethylase)
- ALPK1 (alpha kinase 1)
- ALS2CL (ALS2 C-terminal like)
- ANKRD44 (ankyrin repeat domain 44)
- ARSK (arylsulfatase family member K)
- ASB7 (ankyrin repeat and SOCS box containing 7)
- ATF3 (activating transcription factor 3)
- ATG4C (autophagy related 4C cysteine peptidase)
- BMPR1A (bone morphogenetic protein receptor type 1A)
- CARD8 (caspase recruitment domain family member 8)
- CASP9 (caspase 9)
- CBARP (CACN subunit beta associated regulatory protein)
- CCAR2 (cell cycle and apoptosis regulator 2)
- CCN3 (cellular communication network factor 3)
- CCSER2 (coiled-coil serine rich protein 2)
- CEP152 (centrosomal protein 152)
- CETN3 (centrin 3)
- CLASP2 (cytoplasmic linker associated protein 2)
- CMPK2 (cytidine/uridine monophosphate kinase 2)
- COL7A1 (collagen type VII alpha 1 chain)
- COMMD1 (copper metabolism domain containing 1)
- CYP24A1 (cytochrome P450 family 24 subfamily A member 1)
- CYP2U1 (cytochrome P450 family 2 subfamily U member 1)
- DAAM1 (dishevelled associated activator of morphogenesis 1)
- DAB2 (DAB adaptor protein 2)
- DCBLD1 (discoidin, CUB and LCCL domain containing 1)
- DGKD (diacylglycerol kinase delta)
- DHRS3 (dehydrogenase/reductase 3)
- DNAH9 (dynein axonemal heavy chain 9)
- DPY19L4 (dpy-19 like 4)
- DPYSL4 (dihydropyrimidinase like 4)
- EVL (Enah/Vasp-like)
- FBXL2 (F-box and leucine rich repeat protein 2)
- FKBP1A (FKBP prolyl isomerase 1A)
- FRRS1 (ferric chelate reductase 1)
- FSTL3 (follistatin like 3)
- GLRX2 (glutaredoxin 2)
- GTF3C6 (general transcription factor IIIC subunit 6)
- GUCD1 (guanylyl cyclase domain containing 1)
- HIF1A (hypoxia inducible factor 1 subunit alpha)
- HOXA7 (homeobox A7)
- HSPA8 (heat shock protein family A (Hsp70) member 8)
- ITGAM (integrin subunit alpha M)
- JRKL (JRK like)
- KLHL25 (kelch like family member 25)
- LAMC2 (laminin subunit gamma 2)
- LIPH (lipase H)
- LMF1 (lipase maturation factor 1)
- LRFN1 (leucine rich repeat and fibronectin type III domain containing 1)
- LRRC28 (leucine rich repeat containing 28)
- LRRFIP1 (LRR binding FLII interacting protein 1)
- LTBP1 (latent transforming growth factor beta binding protein 1)
- LTBP3 (latent transforming growth factor beta binding protein 3)
- LYSMD3 (LysM domain containing 3)
- LYST (lysosomal trafficking regulator)
- MAP1LC3B2 (microtubule associated protein 1 light chain 3 beta 2)
- MEX3C (mex-3 RNA binding family member C)
- MKNK1 (MAPK interacting serine/threonine kinase 1)
- MLXIPL (MLX interacting protein like)
- MRPL55 (mitochondrial ribosomal protein L55)
- MYADM (myeloid associated differentiation marker)
- MYO18B (myosin XVIIIB)
- MZT2B (mitotic spindle organizing protein 2B)
- NAP1L1 (nucleosome assembly protein 1 like 1)
- NIPSNAP3A (nipsnap homolog 3A)
- NMNAT3 (nicotinamide nucleotide adenylyltransferase 3)
- OTC (ornithine transcarbamylase)
- P4HA2 (prolyl 4-hydroxylase subunit alpha 2)
- PARPBP (PARP1 binding protein)
- PCGF5 (polycomb group ring finger 5)
- PGPEP1 (pyroglutamyl-peptidase I)
- PIP (prolactin induced protein)
- PLEKHG1 (pleckstrin homology and RhoGEF domain containing G1)
- PLIN2 (perilipin 2)
- POLH (DNA polymerase eta)
- PPP1R2 (protein phosphatase 1 regulatory inhibitor subunit 2)
- PPP1R3D (protein phosphatase 1 regulatory subunit 3D)
- PPP2R5B (protein phosphatase 2 regulatory subunit B'beta)
- PRDM4 (PR/SET domain 4)
- PRG4 (proteoglycan 4)
- PRSS12 (serine protease 12)
- PSEN2 (presenilin 2)
- PSMB10 (proteasome 20S subunit beta 10)
- PTPRD (protein tyrosine phosphatase receptor type D)
- QTMAN (queuosine-tRNA mannosyltransferase)
- RAB36 (RAB36, member RAS oncogene family)
- RAD9A (RAD9 checkpoint clamp component A)
- RBMS1 (RNA binding motif single stranded interacting protein 1)
- RFXAP (regulatory factor X associated protein)
- RGS12 (regulator of G protein signaling 12)
- RGS20 (regulator of G protein signaling 20)
- RND3 (Rho family GTPase 3)
- RPAIN (RPA interacting protein)
- RPE (ribulose-5-phosphate-3-epimerase)
- SESN1 (sestrin 1)
- SFR1 (SWI5 dependent homologous recombination repair protein 1)
- SFXN5 (sideroflexin 5)
- SGCB (sarcoglycan beta)
- SH2B1 (SH2B adaptor protein 1)
- SH2B3 (SH2B adaptor protein 3)
- SIAH2 (siah E3 ubiquitin protein ligase 2)
- SKIL (SKI like proto-oncogene)
- SLC45A4 (solute carrier family 45 member 4)
- SLC6A8 (solute carrier family 6 member 8)
- SMAD3 (SMAD family member 3)
- SMIM12 (small integral membrane protein 12)
- SNX18 (sorting nexin 18)
- SPATA31D1 (SPATA31 subfamily D member 1)
- SPATA33 (spermatogenesis associated 33)
- SPCS1 (signal peptidase complex subunit 1)
- SYK (spleen associated tyrosine kinase)
- TBC1D22B (TBC1 domain family member 22B)
- TFDP2 (transcription factor Dp-2)
- TINAGL1 (tubulointerstitial nephritis antigen like 1)
- TM2D3 (TM2 domain containing 3)
- TMEM222 (transmembrane protein 222)
- TMEM40 (transmembrane protein 40)
- TMEM59 (transmembrane protein 59)
- TMEM98 (transmembrane protein 98)
- TNFAIP3 (TNF alpha induced protein 3)
- TNFRSF10D (TNF receptor superfamily member 10d)
- TNFRSF12A (TNF receptor superfamily member 12A)
- TRMT2B (tRNA methyltransferase 2B)
- UBE2F (ubiquitin conjugating enzyme E2 F (putative))
- USB1 (U6 snRNA biogenesis phosphodiesterase 1)
- USP12 (ubiquitin specific peptidase 12)
- VCF1 (VCP nuclear cofactor family member 1)
- WASF3 (WASP family member 3)
- WDFY2 (WD repeat and FYVE domain containing 2)
- WWOX (WW domain containing oxidoreductase)
- YIPF1 (Yip1 domain family member 1)
- ZBTB44 (zinc finger and BTB domain containing 44)
- ZCCHC17 (zinc finger CCHC-type containing 17)
- ZNF142 (zinc finger protein 142)
- ZNF189 (zinc finger protein 189)
- ZNF496 (zinc finger protein 496)
- ZNF552 (zinc finger protein 552)
- ZNF587B (zinc finger protein 587B)

Gene list: SMI-16a
